Organism: Homo sapiens
Source: Enrichr library LINCS L1000 Chem Pert
Set type: genes differentially expressed after treatment with a drug or compound
Resource: https://clue.io/

Up-regulated or higher (22):
AKAP13, ALDH7A1, ARSD, ASMT, CERK, CHAC1, CTSE, CXCR4, EXOSC4, IFT122, ITCH, ITGA4, KRT31, LSM14A, MARS1, OR7A5, PGGT1B, PRPF18, RELB, TAFAZZIN, TANK, TBC1D1

Down-regulated or lower (10):
- DSCR4 (Down syndrome critical region 4)
- PRB1 (proline rich protein BstNI subfamily 1)
- NOP14-AS1 (NOP14 antisense RNA 1)
- CDK19 (cyclin dependent kinase 19)
- BMP15 (bone morphogenetic protein 15)
- GRTP1 (growth hormone regulated TBC protein 1)
- PLEKHJ1 (pleckstrin homology domain containing J1)
- DNPH1 (2'-deoxynucleoside 5'-phosphate N-hydrolase 1)
- CREBBP (CREB binding lysine acetyltransferase)
- DHRS2 (dehydrogenase/reductase 2)

Gene list: CPC006 PC3 24H-minoxidil-10.0
